Omeprazole_SNU-1
Homo sapiens, Harmonizome dataset Tahoe Therapeutics Tahoe 100M Perturbation Atlas

Omeprazole perturbation in SNU-1 cell line (Tahoe Therapeutics)

Set type: drug perturbation
Association: gene-drug perturbation associations by differential expression of gene following drug perturbation
Measurement: gene expression by RNA-seq

Increased expression (100):
- PDE4B (phosphodiesterase 4B)
- HSP90B1 (heat shock protein 90 beta family member 1)
- RBMS3 (RNA binding motif single stranded interacting protein 3)
- TJP1 (tight junction protein 1)
- SOX6 (SRY-box transcription factor 6)
- EZR (ezrin)
- CPED1 (cadherin like and PC-esterase domain containing 1)
- NFAT5 (nuclear factor of activated T cells 5)
- HNRNPA2B1 (heterogeneous nuclear ribonucleoprotein A2/B1)
- HSP90AB1 (heat shock protein 90 alpha family class B member 1)
- AGAP1 (ArfGAP with GTPase domain, ankyrin repeat and PH domain 1)
- CENPF (centromere protein F)
- CRIM1 (cysteine rich transmembrane BMP regulator 1)
- NAV2 (neuron navigator 2)
- GNPDA1 (glucosamine-6-phosphate deaminase 1)
- RBPJ (recombination signal binding protein for immunoglobulin kappa J region)
- ADAM10 (ADAM metallopeptidase domain 10)
- NBEA (neurobeachin)
- SSBP2 (single stranded DNA binding protein 2)
- HDAC9 (histone deacetylase 9)
- ECT2 (epithelial cell transforming 2)
- ZNF292 (zinc finger protein 292)
- PCBP2 (poly(rC) binding protein 2)
- EML4 (EMAP like 4)
- ENO1 (enolase 1)
- B3GALT1 (beta-1,3-galactosyltransferase 1)
- VCL (vinculin)
- PRELID2 (PRELI domain containing 2)
- EEF1A1 (eukaryotic translation elongation factor 1 alpha 1)
- FOXP1 (forkhead box P1)
- EVI5 (ecotropic viral integration site 5)
- TOP2A (DNA topoisomerase II alpha)
- HELZ (helicase with zinc finger)
- CAMTA1 (calmodulin binding transcription activator 1)
- FNDC3B (fibronectin type III domain containing 3B)
- BNIP3L (BCL2 interacting protein 3 like)
- DLG1 (discs large MAGUK scaffold protein 1)
- SMC4 (structural maintenance of chromosomes 4)
- PABPC1 (poly(A) binding protein cytoplasmic 1)
- IMMP2L (inner mitochondrial membrane peptidase subunit 2)
- GBE1 (1,4-alpha-glucan branching enzyme 1)
- ANXA1 (annexin A1)
- RPL3 (ribosomal protein L3)
- MKI67 (marker of proliferation Ki-67)
- BMP10 (bone morphogenetic protein 10)
- HNRNPU (heterogeneous nuclear ribonucleoprotein U)
- KDM3A (lysine demethylase 3A)
- TGFBR3 (transforming growth factor beta receptor 3)
- CACNB4 (calcium voltage-gated channel auxiliary subunit beta 4)
- UBR5 (ubiquitin protein ligase E3 component n-recognin 5)
- EIF4A2 (eukaryotic translation initiation factor 4A2)
- TCF7L2 (transcription factor 7 like 2)
- CANX (calnexin)
- FAT1 (FAT atypical cadherin 1)
- INPP4B (inositol polyphosphate-4-phosphatase type II B)
- PPP3CA (protein phosphatase 3 catalytic subunit alpha)
- NPAS2 (neuronal PAS domain protein 2)
- QKI (QKI, KH domain containing RNA binding)
- HIVEP2 (HIVEP zinc finger 2)
- KMT2E (lysine methyltransferase 2E (inactive))
- FAM13A (family with sequence similarity 13 member A)
- DYRK1A (dual specificity tyrosine phosphorylation regulated kinase 1A)
- CALR (calreticulin)
- DPYD (dihydropyrimidine dehydrogenase)
- ZEB1 (zinc finger E-box binding homeobox 1)
- CAMK1D (calcium/calmodulin dependent protein kinase ID)
- SPTBN1 (spectrin beta, non-erythrocytic 1)
- HNRNPA3 (heterogeneous nuclear ribonucleoprotein A3)
- SHC1 (SHC adaptor protein 1)
- RAD18 (RAD18 E3 ubiquitin protein ligase)
- HJURP (Holliday junction recognition protein)
- TAC4 (tachykinin precursor 4)
- DSCAM (DS cell adhesion molecule)
- APLP2 (amyloid beta precursor like protein 2)
- ASPH (aspartate beta-hydroxylase)
- PDGFC (platelet derived growth factor C)
- SET (SET nuclear proto-oncogene)
- EIF2AK2 (eukaryotic translation initiation factor 2 alpha kinase 2)
- KDM4C (lysine demethylase 4C)
- PPM1L (protein phosphatase, Mg2+/Mn2+ dependent 1L)
- HSP90AA1 (heat shock protein 90 alpha family class A member 1)
- PPP1R15A (protein phosphatase 1 regulatory subunit 15A)
- P4HB (prolyl 4-hydroxylase subunit beta)
- EXOC6B (exocyst complex component 6B)
- GFPT1 (glutamine--fructose-6-phosphate transaminase 1)
- MBNL1 (muscleblind like splicing regulator 1)
- RCOR1 (REST corepressor 1)
- MYCBP2 (MYC binding protein 2)
- ATP2A2 (ATPase sarcoplasmic/endoplasmic reticulum Ca2+ transporting 2)
- KTN1 (kinectin 1)
- NAB1 (NGFI-A binding protein 1)
- TXNIP (thioredoxin interacting protein)
- P4HA1 (prolyl 4-hydroxylase subunit alpha 1)
- NFIA (nuclear factor I A)
- ZNF608 (zinc finger protein 608)
- PDIA3 (protein disulfide isomerase family A member 3)
- CITED2 (Cbp/p300 interacting transactivator with ED-rich tail 2)
- ERO1A (endoplasmic reticulum oxidoreductase 1 alpha)
- SRRM2 (serine/arginine repetitive matrix 2)
- SEMA3A (semaphorin 3A)

Decreased expression (100):
GAPDH TPT1 RPS6 RPL35A RPS8 RPLP1 S100A6 PTMA ACTG1 RPL9 RPLP2 RPL34 RPL26 ANK2 RPL23 RPS25 RPL12 RPS19 ARL4C RPL37A RPL11 PDE4D RPS12 DOCK3 RPL4
OSMR SLC7A11 EIF1 RPS27A RPS3 RPS23 RPL36 RPS21 LOC112694756 ATF4 RPL31 RPL19 EIF2S2 RTN4 RPS13 RPS24 RPL7A RPL13A RPL30 TXNRD1 RPS16 HLA-B TMSB10 CMSS1 RPS14
RPL18 RACK1 TAF1D RPL28 RPS29 RPL36A RPS20 GARS1 PYGB RPL32 ASNS HSPA5 RPL17-C18orf32 ATP9B UQCRB S100A4 WARS1 ZBTB20 CD55 FTL RPL35 ZFAND3 RPS4X S100A10 PRMT2
RPS5 COG5 NACA PARP14 MTAP RPLP0 ADNP RPL38 BBS9 NCEH1 RPL37 RPS17 RPL5 MT2A EXT1 RPS28 EIF4G3 PFN1 RPS27 SERPINB1 PHF14 PRDX2 YWHAB MYL12B KLF3
